# CPC006 A549 6H-fgin-1-27-10.0

Organism: Homo sapiens
Source: Enrichr library LINCS L1000 Chem Pert
Set type: genes differentially expressed after treatment with a drug or compound
Resource: https://clue.io/

Up-regulated or higher (44):
- CEP104 (centrosomal protein 104)
- EPS8 (EGFR pathway substrate 8, signaling adaptor)
- LARP1 (La ribonucleoprotein 1, translational regulator)
- REEP4 (receptor accessory protein 4)
- PKLR (pyruvate kinase L/R)
- GTF2H3 (general transcription factor IIH subunit 3)
- GMFB (glia maturation factor beta)
- NOTCH1 (notch receptor 1)
- OR10J1 (olfactory receptor family 10 subfamily J member 1)
- ADH5 (alcohol dehydrogenase 5 (class III), chi polypeptide)
- ST3GAL6 (ST3 beta-galactoside alpha-2,3-sialyltransferase 6)
- CAV2 (caveolin 2)
- DICER1 (dicer 1, ribonuclease III)
- NPEPL1 (aminopeptidase like 1)
- NPBWR2 (neuropeptides B and W receptor 2)
- FAM234B (family with sequence similarity 234 member B)
- NR2F6 (nuclear receptor subfamily 2 group F member 6)
- PMP22 (peripheral myelin protein 22)
- AGK (acylglycerol kinase)
- H3C3 (H3 clustered histone 3)
- WSB2 (WD repeat and SOCS box containing 2)
- WNT7A (Wnt family member 7A)
- PMPCA (peptidase, mitochondrial processing subunit alpha)
- PPP1R7 (protein phosphatase 1 regulatory subunit 7)
- HDAC6 (histone deacetylase 6)
- BRCA2 (BRCA2 DNA repair associated)
- NFKBIB (NFKB inhibitor beta)
- CA4 (carbonic anhydrase 4)
- PNLIPRP2 (pancreatic lipase related protein 2 (gene/pseudogene))
- RPA1 (replication protein A1)
- NTRK2 (neurotrophic receptor tyrosine kinase 2)
- PPP2R5B (protein phosphatase 2 regulatory subunit B'beta)
- H2BC8 (H2B clustered histone 8)
- ZNF821 (zinc finger protein 821)
- PAGR1 (PAXIP1 associated glutamate rich protein 1)
- CCKBR (cholecystokinin B receptor)
- DAPK1 (death associated protein kinase 1)
- ITGB3 (integrin subunit beta 3)
- RREB1 (ras responsive element binding protein 1)
- KDM3A (lysine demethylase 3A)
- RARB (retinoic acid receptor beta)
- GNG5 (G protein subunit gamma 5)
- ATP2C1 (ATPase secretory pathway Ca2+ transporting 1)
- BIRC2 (baculoviral IAP repeat containing 2)

Down-regulated or lower (18):
NPAS2, AURKA, SESN1, ME2, CCND3, AKTIP, DRAM1, DKFZP434A062, NUBP2, FKBP4, ARL4C, HADHA, KRIT1, ARL2BP, TAF6, AHNAK, GOLGB1, FGA
